# CA-90-RU33_0.1uM

Organism: Homo sapiens
Source: Harmonizome dataset NIBR DRUG-seq U2OS MoA Box Gene Expression Profiles
Set type: drug perturbation
Association: gene-drug perturbation associations by differential expression of gene following drug perturbation
Measurement: gene expression by RNA-seq

Dose=0.1uM, 7-Cyclopentyl-2-((5-(4-(dimethylamino)piperidin-1-yl)pyridin-2-yl)amino)-7H-pyrrolo[2,3-d]pyrimidine-6-carbonitrile, CDK4 Inhibitors targeting CDK4 (Novartis, 44819306)

Increased expression (54):
SRMS, BLVRB, ITM2C, TRMT112, HSPB1, POLR2I, C12orf57, EIF5AL1, SSR4, MFAP2, EIF3G, EIF3L, PSMB6, PCOLCE, PMEPA1, IMPDH2, KRT17, PAFAH1B3, CDC20, CCT7, SDC3, ECI1, YDJC, A2M, RPL37A,
ELOB, VKORC1, PRAF2, SNX8, MPG, PHPT1, RABAC1, NDUFA13, APEH, FAAP20, NOP53, AURKAIP1, S100A6, LGALS1, COX8A, PSMD11, SELENOM, SNRPD2, OSGEP, CPNE2, ADAMTS16, MVP, OLFML3, WASF2, RPLP2,
S100A9, TIMP1, MICOS13, CTSD

Decreased expression (29):
TXNRD1, EIF4G2, HNRNPAB, RBM3, RPS20, RNF115, USP39, EIF3I, RPS27A, TYMS, ACTG1, RPS17, P4HTM, FSTL1, RPL9, RPS23, XRCC6, COX6C, NBEAL1, SLC25A5, RSL24D1, RPL27A, FGFR1OP2, MTCH1, RPS29,
COTL1, S100A10, SH3RF3, AAGAB

Link: https://pubchem.ncbi.nlm.nih.gov/compound/44819306
